Organism: Homo sapiens
Source: Enrichr library Sciplex Drug Perturbation Signatures 2025
Set type: genes differentially expressed after treatment with a drug or compound
Resource: https://jaspar.elixir.no/

Up-regulated or higher (499):
BAG4, NBAS, COG5, ROBO2, RPS20, RPS9, SLC38A5, ARHGAP12, MAPK6, GABRG3, CMSS1, DGKZ, SENP5, CNST, USP48, RBM28, RAD23A, STIL, TCF12, MLXIPL, H3C4, WAPL, ASXL2, RPS6KA2, UBE2E1,
SCAF11, AGO3, XPO1, LARS1, ABHD3, HSPH1, MECR, RECQL, CD55, PPIG, FOXK1, WDR45B, URGCP, RC3H1, GPBP1L1, SEPTIN8, XPR1, TRPS1, STEAP1B, CRADD, HNRNPA1, DYM, RHBDD3, FOXJ3, INTS9,
DPY30, SGMS1, MARCHF7, DENND5A, GLG1, HDLBP, TAB1, ZNF562, PLEKHA8, CYRIB, USP34, ZNF83, ANKRD17, FHIT, PRKCB, H2AC6, RAB31, ADGRB3, UCK2, DMXL1, SATB2, COMT, KANSL3, MIS18BP1, PPP1CB,
SRSF10, CAMK2G, AGAP1, URM1, FAM222B, MAP3K20, TRAK1, TMEM69, MCCC2, DNAAF9, FAM13B, SSBP2, FYB1, PTPN11, HSP90AA1, RPL39, LDHA, RPS2, NRIP1, ATP5PB, ANO10, SIRT7, RFC3, PSMB4, XPO6,
UBE2D3, FASTKD1, GAPVD1, TCFL5, FAM193B, PPP4R1, RAD51B, ZFPM2, QSER1, CDC123, TRRAP, DOCK9, KDM2B, ITCH, ZNF207, PPIL4, ZNF407, FYN, CEP192, PKP4, NAA50, CASK, FLVCR1, ADPRS, PRC1,
MAP2K4, PPP2CB, ATM, NFIA, FGF13, LUC7L3, GANAB, STT3B, BMP2K, MBNL2, PI4KA, EZH1, XKR3, RPL19, HERC2, BCAP29, PPP6R3, S100PBP, RPL12, BRAF, KIF14, BMAL2, CLOCK, SPATS2, AUH,
COX8A, NKTR, TXNRD1, MARK2, ABCC4, SINHCAF, STAT5A, FAM135A, NUP62, PPM1A, HBG1, CDCP1, PDS5A, SRSF3, RBM10, DCTN4, MARCHF1, UBE3C, ZCCHC7, MSN, EIF3B, UBE2Q2, PIK3C2A, ARMC8, PRAME,
HIBCH, NCAPG2, SLC17A5, CUX1, DCBLD2, LASP1, NEB, RIPOR3, SORT1, SCAND3, TRIT1, PCMTD1, INPP5B, ANKRD10, PPP2R5A, CSDE1, MINDY2, TMCO1, NR6A1, TXNDC11, LDB2, ARPP19, UIMC1, LMNA, TTLL3,
SLC38A10, HELB, UNK, RAP1A, RPLP0, NAV1, NOL9, SUSD1, IL12RB2, SON, TNPO3, TMEM135, NR2F2, COQ4, MYBBP1A, NUCKS1, DMXL2, MED13, DDX56, CREBBP, ZNF644, PRKX, ZYG11A, HBG2, RPLP1,
USP45, DNAJB6, IARS1, ZNF451, HNRNPC, ZNF217, PTPRH, BRIP1, TLK1, SEM1, KCNH2, ZNF496, SIL1, YTHDF2, TFAM, ADIPOR2, TATDN3, ITGA5, PRR14L, KMT2A, RPS5, SPAG9, NAA40, TRIM37, PLD3,
PCMT1, TRIM56, UBA3, RPS17, WDSUB1, TTC17, BRD4, VTI1A, PPP2R2A, FYTTD1, PDE3B, VPS53, MED27, RPS6KC1, GALNT5, SIK3, MECP2, EXOSC9, EHMT2, TET1, QTMAN, ZDHHC3, ST3GAL2, NIPBL, ZNF106,
AVL9, MTHFD1L, PCDHB16, NDUFS6, CASS4, AKAP8L, PLEKHA5, ESYT2, UBE2D2, WASF2, PTGES2, JMJD1C, COP1, PIGL, ASH1L, RSRC2, RABGAP1L, MRE11, FNDC3A, STX5, COASY, PPM1F, ZNF292, MEIOB, SMG6,
SLCO2B1, BOP1, RBM15, AGAP3, BTNL9, TRIM25, UBXN7, PRIM2, SMC4, HIC2, YWHAB, IBTK, GMDS, SRRM2, EFR3A, DDX6, NACC2, CRPPA, TPI1, CLSTN1, SACM1L, MRPL18, TXLNA, CDC27, EPHB4,
GIT2, PACS1, SMARCC1, MAPKAP1, MFGE8, MTPN, RCSD1, PIP4K2A, HILPDA, MSH2, KLHL22, UBXN4, KIF13A, CHD7, LRP6, SMURF2, STX12, PHIP, UBE2G1, NCOA3, PTBP1, RIC1, SEC63, NEK2, ATP6V0E1,
MUSK, KCNQ1, PPFIA1, STAT5B, THUMPD2, TUBA1B, SAE1, RPS4X, STK24, PNPT1, MTMR1, APPBP2, IP6K1, HELZ, UBE2K, RAB10, HNRNPUL1, AGO2, GFPT1, GOLIM4, LIN28B, LARP4, YIF1B, VRK1, THOC2,
HNRNPU, GOLGA4, SFMBT2, ABCA3, NDC80, MTHFD1, IRAK1, CFAP161, WDFY2, NDUFV3, NUP214, HNRNPAB, MBNL1, CCDC57, MYCBP2, RCOR1, CCDC138, F8, PPM1E, VGLL4, TBC1D23, ZEB2, BCR, VAPB, PRRC2B,
SLC7A5, PICALM, GALNT11, LRRFIP1, E2F3, EIF3D, DHX36, DSTYK, PMEPA1, RPS28, GRB2, PTPRA, R3HDM1, AKAP8, NDUFB2, PRKDC, SUCO, EIF2S2, CEP162, H4C8, RPS8, DSG2, SLC16A1, RERE, PRRC2C,
LRPPRC, UBAC2, FAM120A, RPL3, SCAF1, TAOK3, BIRC6, ZFR, ATP1B3, RALGAPB, DNAJC1, TRAM2, ZNF638, CMC4, GTF2I, JARID2, ABHD2, CDT1, XRCC6, ERC1, ASCC3, SELENOI, TCERG1, SNX29, ZUP1,
NEMF, ZER1, TM9SF4, TMEM120B, CAMKMT, ATAD2, DHRS7B, MYO9B, ATXN2, NDUFS1, RPL7L1, MCM3AP, APOLD1, DOCK2, KIF4A, MICU1, GSE1, CHCHD3, PRKRIP1, RELN, HACD3, TBL1X, VPS13A, STIM2, TRAPPC9,
MAP4, RPL32, MARCHF3, FLOT2, HAUS2, RBM39, USP6NL, TMEM164, DENND4C, SGO2, SHQ1, CDC42BPA, BUB1B, SUMF1, TAX1BP1, SLC30A5, EDEM3, GON4L, TAF1, HP1BP3, ESRRA, KHDRBS1, TDRD3, OXNAD1

Down-regulated or lower (498):
ABHD18, ACAP2, ACBD6, ACTN4, ADAMTS3, ADGRV1, AFF1, AGFG1, AGPAT3, AGPS, AHCYL2, AKAP9, ANK3, ANKRD11, ANKRD27, ANTXR2, ANXA4, APTX, ARHGAP21, ARHGAP24, ARID1A, ARID1B, ARL15, ARPC5, ATAD5,
ATF6, ATF7IP2, ATP2C1, ATP6V0A2, B2M, B4GALT5, BAZ1A, BAZ1B, BCAT1, BCL2L1, BCOR, BHLHE40, BLM, BMPR2, BRCA1, BSG, BUB1, CALN1, CAPNS1, CARD11, CBL, CCAR1, CCDC12, CCDC18, CCM2,
CCND3, CCNI, CD44, CD46, CDC14A, CDH12, CDR2, CDYL, CELF1, CENPF, CENPK, CEP44, CERS6, CERT1, CFH, CHEK2, CLASP2, CLIC2, CLIP2, CMTM4, CNOT1, CNOT10, COPS3, COX6A1, CPEB4,
CPED1, CPPED1, CR1L, CREM, CSTF3, CTBP2, CTSC, CTSD, CUTA, CXXC5, CYB5B, CYTH1, DARS1, DAZAP1, DCAF5, DCAKD, DCP1A, DDX39B, DDX5, DDX50, DEK, DHCR24, DHX30, DIAPH1, DIP2A,
DLGAP4, DLK1, DMWD, DNAJC5, DNAJC7, DNAJC9, DNM2, DNMT1, DNPEP, DOCK8, DYNLL1, DYRK1A, ECPAS, EFTUD2, EIF2AK3, EIF2B3, EIF3I, EIF4G3, ELAVL1, ELP6, EMC3, EMSY, ENO1, ENOSF1, ENOX2,
EPC2, EPS15, ERBIN, ERCC6L2, ERGIC1, ERI3, ESYT1, ETV6, EVL, EXO1, EYA3, FAF1, FAM13A, FAM171A1, FANCA, FARS2, FBXL20, FBXO46, FBXW7, FDFT1, FDPS, FGD6, FLNA, FNBP1, FOXP1,
FRYL, FUBP1, G3BP2, GAB2, GAN, GART, GATA1, GATAD2B, GBE1, GCLM, GFOD1, GGT7, GIGYF2, GLMN, GNB1, GNGT1, GOLGA2, GPBP1, GPD2, GPN2, GSK3B, GSR, GSTK1, GTPBP4, HDAC1,
HDAC5, HEATR1, HECTD4, HIP1, HLCS, HM13, HMBOX1, HMGCS1, HNRNPA2B1, HOMER1, HPCAL1, HS2ST1, HSCB, HSF1, HSPA5, HSPA9, HSPB1, HSPD1, IGF2BP2, IGF2BP3, IGF2R, IL27RA, IMMP1L, IMMP2L, INSIG1,
INTS13, IPO9, IQGAP1, IQGAP2, ITPRIP, JAK2, KAZN, KCTD20, KHSRP, KIDINS220, KIF16B, KIF3B, KLHDC10, KRT19, KRT8, LARP1, LARP4B, LIN54, LMBR1, LRBA, LRCH3, LRRC8B, LTBP1, LYPLA1, MACC1,
MACF1, MAD1L1, MAML2, MAN1A1, MAN1A2, MAN2C1, MAP2K5, MAP3K5, MARCHF6, MAZ, MBOAT7, MCM4, MDM2, MED12, MED13L, MEIS2, MIB1, MICAL2, MKI67, MLEC, MOB3A, MON2, MRPS18B, MTCH2, MTG2,
MTREX, MTX2, MYB, MYDGF, MYO1D, MYO6, N4BP2L2, NACC1, NCALD, NCOA1, NCOA4, NDE1, NDUFAF6, NDUFS4, NEBL, NEK1, NFAT5, NFATC3, NIPSNAP2, NLK, NLRP1, NME1, NR3C1, NRDC, NSMCE2,
NT5DC3, NUFIP2, NUMB, NUP98, OGDH, OSBPL3, OSBPL8, OSBPL9, P4HB, PABPC1, PARD3, PARD3B, PCDH9, PCNX4, PCSK6, PCSK7, PCYOX1, PDIA5, PDXK, PFKP, PHTF2, PITPNB, PLA2G12A, PLCL1, PNISR,
PNPLA8, POLA1, POLE, POLK, POM121C, PPA2, PPIB, PPIP5K2, PPP1R12A, PPP1R16B, PPP1R8, PPP2R5C, PPP6R2, PREPL, PRKAR1B, PRKCA, PRPF40A, PRRC2A, PSMD5, PSME4, PTPN4, PTRH2, RAB11FIP1, RAB14, RAB1A,
RAB3GAP2, RAD23B, RALGAPA1, RAPGEF2, RASSF3, RBBP4, RBM3, RBM33, RBM6, REST, REV1, RFX2, RHBDD1, RHBDD2, RHCE, RHOA, RIOK1, RNF130, RNF168, RNF213, RNF216, RNGTT, RPL15, RPL18, RPL28,
RPL30, RPL34, RPL35, RPL8, RPL9, RPS6KA3, RSL24D1, RSRP1, RTN4, RUNX1, RYBP, SACK1D, SAMSN1, SCAMP2, SCAPER, SCARB1, SCD, SCMH1, SCN9A, SEL1L3, SEMA4B, SENP6, SENP7, SEPTIN11, SEPTIN7,
SERF2, SF3A3, SH3D19, SIPA1L3, SKAP2, SKI, SLA2, SLC1A5, SLC20A1, SLC25A17, SLC25A2, SLC25A37, SLC2A3, SLC38A1, SLC39A11, SLC44A2, SLC44A5, SMAD3, SMARCAL1, SMYD3, SNRPB, SNRPC, SNX25, SOAT2, SORBS1,
SORCS1, SOS1, SOX6, SP3, SPECC1, SPG11, SPOP, SPRED2, SPTBN1, SPTLC2, SQSTM1, SRBD1, SREBF2, SRRM1, SRSF4, SSH2, SSR4, ST6GAL1, STAG2, STARD3, STON2, STRN3, SUPT3H, SUZ12, SYCP2,
SYNGAP1, SYNJ2, TAF2, TAFA2, TAGLN2, TAOK1, TESK2, TET2, TFB1M, TFDP2, TFR2, TFRC, TGFBR3, TGOLN2, TIAM2, TIMM23, TIMP1, TLN1, TM9SF3, TMBIM6, TMEM108, TMEM273, TMEM50A, TNIK, TNKS2,
TNRC18, TNRC6A, TOP3A, TPGS2, TPM4, TPR, TRA2A, TRAPPC8, TRNT1, TRPC4AP, TRPM7, TTC7B, TUBB, TXNIP, TXNRD2, TYK2, UBE2J2, UBE3A, UBE4B, UBL4A, UBR5, UPF3A, USP37, VCL, VDAC1,
VIRMA, VPS13B, VPS54, WAC, WDR33, XBP1, YARS1, YES1, YTHDC1, YTHDF3, YWHAQ, ZBTB20, ZBTB38, ZC3HAV1, ZFAND3, ZKSCAN1, ZMYM4, ZNF148, ZNF394, ZNF518A, ZNF609, ZNF785, ZNF804B

Gene set: K562 STREPTOZOTOCIN 1ΜM 24H
